Screen: Cell-essential genes in SK-N-FI
Species: Homo sapiens
Database: BioGRID ORCS
Description: To identify gene hits at an FDR < 0.05, ORCS estimated FDRs for the CERES Avana dataset using customized gold-standard positive and negative sets of genes. The custom positive set included genes essential in at least 90% of cell lines in both the CERES Avana dataset (PMID:29083409) and the 10 lines included in Bertomeu et al. (PMID:29038160). The custom negative set included genes essential in zero cell lines from one of the two datasets and in <=10% of the other dataset.
Cells: SK-N-FI (Neuroblastoma Cell Line)
Setup: Timecourse, 21 Days
Phenotype: cell proliferation
Library: Avana (CRISPRn, knockout, Cas9)
Format: Pool, negative selection
Genes scored: 17670
Analysis: CERES
Hit criterion: Score.2 (FDR) < 0.05
Study: Meyers RM (2017), PMID 29083409

Hits (1402):
RPL12, RAN, POLR2J, RRM2, BUB3, PSMB3, TBC1D3C, PSMB6, RACK1, PSMD7, THAP1, PCNA, RNPC3, PRELID1, CDC45, CCND1, SNRPB, PSMA3, POLR2L, TXNL4A, SPC24, SNRNP200, SS18L2, CENPW, PSMB4,
MED30, CDC123, RUVBL1, AARS1, KIF11, HAUS1, RPS20, EEF2, RPL10A, CHAF1B, NEDD1, FAU, LRR1, RPL37, POLR2I, PLK1, SARS1, YRDC, CDCA8, SNRPE, EIF2S1, DDX41, BIRC5, SF3B5, WEE1,
CHMP2A, SNRPD1, RPL23, DTYMK, FARSB, CDC5L, WDR82, H3C15, COPB1, RPL4, DONSON, MASTL, RPS11, WDR43, SRSF2, PSMA6, POLR2C, RPL9, PRPF8, LSM2, RPL27, RRM1, SF3B4, CDC23, ANKLE2,
SRSF7, PSMA7, RPL11, EIF5, RNGTT, DDB1, ANAPC11, ARMC7, ESPL1, RPS13, SNRPA1, RPS29, SNRPD2, PSMD6, RPLP2, SNRPF, PAFAH1B1, TBC1D3H, ETF1, NCAPG, RPL8, HAUS5, RFC3, VHL, PSMD14,
CDK1, CDC27, RPA2, POLR2D, DHX37, PRPF19, HSPA5, BCL2L1, NUS1, NCBP2, PCF11, WDR75, RPS9, EIF3B, NFS1, PFDN2, SUPT6H, SF3A1, CACTIN, TUBGCP2, BUD31, SMN2, CDC20, DBR1, DNAJC17,
DTL, UBL5, COPS6, PSMD4, PSMA1, RPL7A, KPNB1, PUF60, CCT4, INTS3, MMS22L, UTP4, DYNC1H1, RPS6, PRPF38B, MCM7, RPLP0, CHAF1A, SFPQ, SAP30BP, ANAPC4, ORC6, SNW1, ZMAT2, CPSF1,
PDRG1, CDC7, RPL24, HNRNPK, SF1, SBDS, SF3A2, SF3B1, CNOT3, GUK1, SUPT5H, CCT3, RPA1, TAF6, PSMA5, SNRNP25, CCNA2, POLR2E, ST20-MTHFS, EIF2B2, LSM7, ANAPC2, TARS1, RPS3, DDX49,
SF3B3, POLE, BRF1, DYNLRB1, PDCD2, EIF3G, RPS19, RPS28, PSMA4, TMED7, U2AF2, FCF1, GTF2B, POLR2A, RPL37A, PMF1, POLR3A, PHF5A, SYS1, PCBP2, HSPE1, NDC80, EIF4A3, NIP7, YARS1,
RBM48, RSL24D1, SRSF3, WARS1, PSMD1, ATP6V0C, SMU1, DHX8, NUTF2, GINS2, RPAIN, VCP, PRPF31, ATP2A2, DCTN6, PSMB5, RBM8A, XAB2, WDR25, COPA, EIF3E, RPS8, RPL32, TBCB, RPL36,
SMC4, HNRNPC, TINF2, RUVBL2, RPS3A, INTS4, GTF3A, CDC16, COPB2, TIMELESS, THOC3, POLR2K, MED11, RBM25, ISCU, POLR1C, UTP15, HEATR1, KARS1, RPL17, RPL31, SMG1, U2AF1, LUC7L3, RFC2,
RBM39, DDX24, NSF, INTS11, POLR1A, BUD23, RPL15, RPS16, MAT2A, ERH, RBM22, YKT6, RPS24, CNIH4, ZMAT5, SNRNP70, TXN, XRCC6, PSMC5, TONSL, CWC22, BRF2, SLC39A7, CDC6, HSPA9,
PAXBP1, TRNT1, RPS12, RPS15A, CHERP, PPWD1, HNRNPU, NRDE2, PCBP1, LTO1, ARL2, RPL27A, DYNC1I2, CHMP4B, IK, TSR1, GEMIN5, RPS5, H2BC11, PHB1, RPL3, CPSF2, NUP93, PSMC6, DHDDS,
CDK7, H3C13, DHX15, RPS17, POLR1F, HAUS6, TUT1, TNPO3, SRBD1, SLC7A6OS, SENP6, RPL23A, ELOB, GTPBP4, TRMT112, RPL7, NIFK, AURKB, PRKRA, EIF3M, SNAPC2, POLR2B, RPL18, TOP2A, SDE2,
RABGGTA, VARS1, TRAPPC8, PSMB2, EIF3I, KIN, CLNS1A, RPS18, PRIM1, OSGEP, CRNKL1, FBL, MAK16, POLE2, TCP1, EIF3CL, BUB1B, PABPC1, CDT1, ZBTB11, PSMC3, ECT2, ZNHIT2, NOL10, CRCP,
POLD3, EIF4A1, RPL19, DCTN5, SPC25, NOP56, PABPN1, TOMM40, ELL, GINS1, RPL6, VPS41, PSMD3, GBF1, MTBP, RPS27A, RPS25, RPL5, SRP54, WBP11, NAA50, TPX2, ATP6V1B2, SCFD1, RPL35,
MFAP1, NOTCH2NLA, FMC1-LUC7L2, RACGAP1, PELP1, GNL2, NUF2, DAD1, RRS1, TRRAP, RAD21, COPS5, UFD1, RPA3, FANCF, WDR55, POLR2G, EIF6, DDX56, PSMC2, PPP1R10, NUP43, SLU7, CTCF, MED17,
ZNF207, SMC2, TANGO6, EIF3A, QARS1, CLTC, NACA, MTOR, SRSF11, ZPR1, RMP64, GPN3, EBNA1BP2, SNU13, XPO1, MARS1, LYRM4, PMPCA, PSMD2, TTC27, PPP1R15B, SNRPD3, BYSL, RAE1, UBE2M,
YJU2, RPSA, MAD2L2, GGPS1, GRPEL1, FAM25G, CIAO3, PAF1, EPRS1, POP5, CDC37, PRPF38A, KRI1, CPSF4, TUBG1, MYC, PSMA2, CTNNBL1, MIS18BP1, POLA2, NOP2, ZNF559, CENPT, PSMD13, CCDC86,
MIS18A, SEM1, RRN3, CENATAC, SART1, GRB2, EIF1AD, PDAP1, RPP21, PPP1R2, RGPD6, NARS1, RBAK-RBAKDN, NOP14, CENPK, EXOSC2, SRP14, RPS14, EIF3H, ALG11, EXOSC6, SNAPC1, URB1, PRELID3B, CMTR1,
CEP192, RTF2, BMS1, PRC1, ATP6V0B, INTS9, ELP5, NOP10, VPS25, TBCC, CKAP5, WDR74, EWSR1, DDX27, RPS2, KAT8, XRN2, PSMG4, NUP85, SEC61A1, CHMP6, CHEK1, TAF5, SSRP1, PLA2G10,
MEPCE, HYOU1, POLR3K, SASS6, RPLP1, NUDT21, TRAPPC3, SGO1, ZNF830, EP400, UTP20, UPF1, RPN1, ANAPC1, KCMF1, PSMC1, DARS1, SEC13, MRPL21, RIOK2, EIF2B3, NUDT4, PMPCB, FAM86B1, INTS5,
GSTT2B, RPS15, SNRPG, SPDL1, CENPN, BANF1, TUBB, NSA2, SMNDC1, SNRPC, RPL18A, PELO, NMD3, ECD, RPAP1, SNRNP27, NHLRC2, ATL2, ZNF407, DCLRE1B, SMC3, DDX47, NXF1, INCENP, FNTB,
POTEG, NUP214, MTREX, ATP6V1A, SNRNP35, KIF23, MCM2, RNPS1, ANAPC5, GPN2, NOP16, AKIRIN2, RPL14, FANCM, RCC1, NCBP1, MED8, RBM17, AHCTF1, FIP1L1, IRS2, WDR5, ORC1, ZNF574, EXOSC8,
SNIP1, SPOUT1, COPZ1, GSPT1, RRP7A, UBR4, UTP3, EIF3F, HMGCR, EIF2B4, PAM16, RPL13, SETD1A, TAF7, BORA, GINS3, PSMB1, MCM3AP, COPS8, TSPYL5, LSM3, NOC3L, POLD1, DDX55, DUT,
BUB1, JAZF1, SYF2, NOC4L, CHD4, ATP6V1F, TUBGCP5, AIRIM, PPA1, COPG1, OR11H1, TOMM22, IARS1, HARS1, AAMP, TGS1, RPS23, IPO13, CDCA5, COPS3, STX5, ALDOA, ESF1, CLP1, MED22,
RABGGTB, RPS21, ACTR8, USP5, POLR2H, ILF3, CCT2, CSTF1, HINFP, HDAC3, TRAPPC5, MDN1, C19orf53, EEF1A1, DDX54, SRSF6, KANSL3, PSMG3, ISY1, ACTR10, ARGLU1, GGTLC2, CSTF3, CFAP298, TAF1C,
SKP2, SF3A3, THOC1, NVL, TRAPPC4, YAE1, MED29, YY1, PWP2, PPP2CA, YBX1, NMT1, SMARCB1, ZMYND8, CWF19L2, EMC3, RBM28, ARCN1, SON, CDC42, NEDD8, ACTR1A, BOP1, LSM4, CARS1,
SNAPC3, WNK1, COPS4, INTS7, USP36, RPL38, BRD4, GLE1, OR4F4, PPIL4, SF3B2, GTF2A1, TAF8, SDHD, GTF2F2, CHCHD1, IFITM3, POLR3B, MED10, STX18, TTC1, MOCS3, GPS1, ABHD11, TICAM2,
POLR3H, WDR18, CDK6, HAUS4, MVK, CCNK, CCNH, SMARCA4, UBTF, NUP133, ZFC3H1, 729574, PFN1, PPAN, ANAPC13, SPCS2, BCLAF1, ABCE1, TUBGCP6, CCT5, PRPF4, PRPF6, MRPL49, NPIPA1, DPH3,
UTP11, INS, RPAP2, FOXD4, SYMPK, DDX10, SUPT16H, EEF2KMT, SNAPC5, NOL6, RPL26, LENG8, DDX42, FBXO5, TERF2, NAA15, MZT1, MAU2, ACTR2, INTS1, KTI12, EXOSC4, KRTAP5-7, NOL7, HNRNPH1,
PSMD11, AQP7, ELP6, HAUS8, MLST8, PLK4, MRPL4, SETDB1, CIAO2B, ANKRD20A2P, EIF3D, SOD1, H2BC18, GARS1, DNAJC9, EIF2B5, FAM133B, ESS2, AURKA, BANP, SRSF1, BDP1, U2SURP, POLR2F, FERMT2,
NOB1, MRPS5, TRAPPC1, TARDBP, SRP19, SRFBP1, SRP72, RINT1, ZNG1C, EXOSC3, CEP131, TBCE, HAMP, INTS6, CIAPIN1, NRF1, MED6, LCE1C, RPL34, DDX11, HNRNPM, GPN1, RRP15, USPL1, LSM6,
CNOT1, POLR1B, BARD1, COPE, MRPL53, BRIX1, NHP2, WDR77, SPCS3, CCDC59, RUMY2, ACIN1, KLC2, EXOSC10, DSN1, ALG2, SAP18, H2BC13, RHOQ, ELP3, SUPV3L1, DCTN3, RPL17-C18orf32, NBPF15, KIF18A,
SSU72, BCAR1, SNRNP48, DHPS, MED28, RBBP4, IMP3, NDUFB4, UPF2, CSE1L, IMP4, SRSF10, NOP58, PSMD12, MRGBP, REV3L, URI1, RPL41, PI4KA, TUBGCP3, TICRR, RPP40, FARSA, UQCRH, ZC3H8,
ISL1, DDX23, NBPF3, H2AC20, DNM2, ATF4, PPP1R8, LSM8, NELFB, PRPF3, AQR, POLR1E, CSNK2B, RBBP6, MARS2, TBCD, GOSR2, EIF5A, SMG5, CENPX, LINC03124, PRMT1, ELP1, CENPH, CCNB1,
NDUFA11, SUGP1, DHFR, NLE1, ZNF335, DDX18, ABCG1, NUP62, PNPT1, MRPL10, RPS27, NCAPG2, RNF168, RBBP8, RRP12, TSEN54, VIRMA, RSL1D1, PFDN6, CTDP1, GTF2A2, RPN2, CUL2, ILF2, PPP2R1A,
DDX59, CDK2, PRRC2A, SBNO1, NPM3, TIMM10, ATR, SRP9, DHX36, TERF1, TSC22D2, ZNG1B, CAPZB, EIF4G1, HNRNPR, LSG1, MRPS21, ZNF816-ZNF321P, TOP3A, TMEM240, PSME1, NOM1, DMAP1, RTTN, OR4K1,
AFG2A, LINC02875, SURF6, PDCD11, PAK1IP1, MCM4, SEC61G, TOPBP1, NEMF, METTL16, MPHOSPH10, ARIH1, TTK, IPO9, KRABD5, NRBP1, TUBB8, KATNB1, HMGB1, WDR3, ELOVL1, EPOP, DHX33, ATP1A1, GEMIN6,
TIMM23, NOL9, EFL1, INTS2, NUP205, NOS1AP, NPEPPS, SDHC, H3-3A, WDR70, PSMG1, DOHH, PARS2, TMED2, GTF2E1, ALG14, DHX9, ZC3H18, NDE1, EIF4E, SSBP3, EIF2B1, PFDN1, TTI2, WDR83OS,
MED7, RAD9A, PGD, ADNP, PCED1B, EXOC8, RPS7, CXXC1, CIAO1, RCL1, EEF1G, EEF1B2, CCDC174, GAPDH, WDR12, STAT5A, WDR54, RTCB, CEBPZ, TRA2B, GINS4, COX7C, NDUFS5, ATP5F1D, NAPA,
KRTAP4-2, WDR1, VMA22, PPP1R7, UTP18, LAMTOR4, TMEM258, MED4, NOL8, CDC40, MST1, DDX19A, KRR1, RIOK1, PRMT5, POLR3F, DHX16, YARS2, IPO11, NFYC, ISYNA1, CDC73, TM7SF2, POLR3E, RAB11A,
PSMD8, VMP1, RPF1, RBM4, ELOA3BP, HAUS3, STON1-GTF2A1L, DNM1, PDCD6IP, RPL36AL, MCM5, MANF, RBM42, HOXC10, DPAGT1, EXOC4, TRAPPC11, PIK3CA, GTF2E2, MSTO1, POGZ, HSD11B1L, CDAN1, TSFM, METAP2,
SIVA1, ISG20L2, SRRT, ZBTB7A, PROCA1, TAF10, PPP1R11, ZNF254, DDX21, EIF3L, TADA3, SUMO2, STARD7, DDX46, HNRNPA0, MRPL54, RPP14, NDUFB6, SF3B6, SIGLEC14, BRCA2, CCT6A, ACTR6, FGF10, NCAPH,
MNAT1, EIF1, ANKRD36, THOC5, DR1, THEM5, RANBP2, SEH1L, PPARGC1B, CCT8, MRPS16, XPO5, PWP1, NPAT, TRAIP, CDK9, SMG6, PSMB7, ZNF468, CCAR1, CAP1, ZNF492, THOC7, ZNF253, ICE1,
IFITM2, UBA2, TIMM44, CUL1, VPS35, NFYB, TACC3, TIPIN, SOD2, RPAP3, SERBP1, TPR, MRPS11, DDX51, ATMIN, YJU2B, HSPD1, OIP5, NUP153, ASF1A, CHMP1A, CHCHD4, VPS13D, NUDC, CSNK1A1,
H2BC6, CENPS, H2BC4, BUD13, ARGFX, NAE1, MED1, NUP155, ATP6V1E1, TIMM13, SGF29, HSD17B12, GJA3, SNAPC4, MRPS23, POLD2, FDPS, NBPF11, ERCC2, TSG101, MRTO4, ROMO1, EFTUD2, ACOT12, RPTOR,
NASP, PPP1CB, PLRG1, CINP, KCNK4, VRK1, HMGCS1, VPS28, NSL1, FPGT-TNNI3K, CCNL1, NDOR1, NUP88, SETD2, INO80, MYBL2, CEP152, RICTOR, TBL1XR1, TOR2A, XRCC5, NOP9, MRPL14, EAPP, WDHD1,
RPE, VPS51, MTRNR2L8, MOG, RAD17, NCAPD2, TRIM46, UBE2L3, UCHL5, NFKBIE, SEMA6B, EMC1, PDCL, RBM19, CTR9, GALP, CRKL, TUBGCP4, OR5K2, ZBTB35, MKRN1, DNAAF10, XTBD1, ABCF1, LDB1,
PSMC4, PPIA, HNRNPL, NAA20, STRIP1, PNN, POLR1H, LETM1, WDR46, CTPS1, PEDS1-UBE2V1, RPP30, YWHAZ, ABHD13, CTXN1, NSMCE3, FEM1A, LONP1, RPRD1B, NCAPD3, FBN3, WDR7, NUP98, RNMT, ZNF593,
NUCB1, CMPK1, PNKP, CENPA, CCDC43, DPH6, FAAP20, PYM1, SLC25A10, PTK2, AGAP6, PRPF18, SUDS3, HIRA, BRCA1, ASB6, UFM1, XRCC1, PPIL2, C8G, CBLN1, KHDC4, SEC62, PHB2, ZNF382,
EXOSC5, CENPE, RBX1, COX15, WBP1, NIPBL, MRPL33, CXCL12, SNF8, NPLOC4, ZNF676, BNIP1, PES1, METTL14, UQCC1, PCID2, DPYD, CNOT9, OR1E2, SPDYE2, PTPN11, MRPL1, TMED8, IPO7, PREB,
PIK3C3, CPSF3, PPIE, PRPF40A, OR7A10, DRG1, CIT, NCKAP1, TMA16, COX17, MINDY2, EXOC2, ZNF687, MDP1, OR2T29, PSAT1, ATP6V1C1, MTPAP, NDUFAF8, GSDMA, BRD8, CHORDC1, P3H4, SEPHS2, TPT1,
RAB3A, RPS19BP1, KAT5, GCN1, RMI1, ATP5MF, ZFP57, TYMS, BRK1, KANSL2, INTS13, NPM1, GOLGA8K, MAGOH, PHF12, SRPRA, TFB2M, MYADM, TSSK3, YPEL5, RBMXL1, H2BC21, CDKL2, TAF4, SRRM2,
PDE1C, STRN3, POP1, HNRNPCL1, TMEM9B, SERF2, PPP1R14B, TBC1D22B, NUP54, NBAS, AAAS, TOMM20, CGB5, PPP4R3A, ZWINT, TPRKB, THEMIS2, MRPL9, DNAJC8, CDK11A, MICOS10, GNB1L, RAB4A, CAMLG, CLDN19,
RPUSD4, NUP160, ATP6V1G1, AKR7A3, GLRX3, ZNF442, PHAX, KIF14, OSTC, RTF1, TMEM198, OVGP1, HS6ST1, TBCA, TPM4, CLK2, FNTA, ATP5F1B, PRAMEF5, KLHL3, PDCD7, COPS9, PPP6C, SKP1, PGS1,
POLR3C, DHRS7B, OSBP, CLPS, GATAD2A, ZNHIT3, LPA, RBBP5, COG6, HJURP, GNL3, COX5A, COASY, PKM, EXOC1, CNIH1, BTBD17, PALM2AKAP2, EIF4B, PPP1CA, HECTD1, POP7, SRF, MICOS13, SCNM1,
EDEM2, NUP107
